adipiodone-6490
Homo sapiens, Harmonizome dataset CMAP Signatures of Differentially Expressed Genes for Small Molecules

Set type: small molecule perturbation
Association: gene-small molecule associations by differential expression of gene following small molecule perturbation
Measurement: gene expression by microarray

Increased expression (99):
CASP10, ARTN, RGS20, NREP, ALOX5, CAPN9, USB1, DOP1B, ICOSLG, GSTCD, SLC30A3, PSD3, SPIB, ATPAF2, PTPN11, PAX8, NELL2, QPCTL, SOX21, SZT2, RNF125, ITPR1, ADAM12, FKBP10, APBB2,
RBM12B-AS1, PPP5C, ABCF2, DCN, CLCA1, ADAM15, SSX7, ZDHHC8BP, TAP2, PLCL2, AQP7, PEAK1, CLDN1, BCKDHB, SCN11A, GSTA3, FDPS, HPX, EN1, DMPK, ISG20, ALDOAP2, HCK, HOXB3, ARHGDIB,
COA1, KBTBD11, IL16, PTGDR2, MST1, RIN3, SAMD9, PTGFR, PPP1R14D, NCOA2, ZNF75D, CAMK2G, COL9A3, COL6A1, GFAP, REM1, APC2, MYH7, RARB, AQP3, FGFR1, CSPP1, SMIM14, CCRL2, DOK4,
RUNX1, EFNB3, ACADS, CHST3, HAP1, SLC44A1, GMPR, SPTBN1, N4BP2L1, FGF17, ZFP64, ZKSCAN5, ITGA2B, KIF25-AS1, EFNA3, KCNA5, NIPSNAP3B, SHOX2, TBC1D17, NFKBIB, ATOSB, SRC, CCKAR, KRT12

Decreased expression (99):
MBTD1, ZNF675, NALF1, SGPP1, BPNT2, NKAIN1, DBR1, KCNS1, ARMCX5, NEIL3, TET3, UAP1L1, MINDY3, NOL12, ZMAT5, FAM169A, SLC25A21, FUZ, CLDND1, TRPC4AP, CYP26A1, AKTIP, PIKFYVE, CDH10, TSPAN2,
LIME1, KIF13B, SETD1A, ZNF226, NEDD4, SLC35F5, ACTL8, AKAP12, RNF122, SLC38A12, ASH1L, CRYL1, KIFAP3, MAGEF1, MANEA, COCH, DHX57, TBL1XR1, BCAS1, MPP3, TMEM53, FBXO22, SLC20A2, SRPX, MUC3B,
PIGB, TRAPPC2, FZD3, BRIP1, RPL10L, KCTD3, ZNF280D, SH2B3, ZNF408, GRTP1, RIN2, XRCC3, KLF3, ZNF574, RLF, RBL1, ANKZF1, ZNF254, STEAP3, SCML1, PLD2, COX6A2, MANBA, ZNF586, SAV1,
BEX4, TMEM62, SYCP2, CHAC1, HYI, GUSBP3, FSD1, CD82, HSD17B8, THUMPD2, SMPDL3B, SERPINE2, RNF170, TRNAU1AP, DDIT3, HSPA4L, SGK1, BFSP1, C5AR2, ACAD10, PISD, HIVEP3, CASD1, DNAJC28
